Genes Up-Regulated In Ciliated Ependymal Cells Of HD Patients Vs Control PMID32681824
Homo sapiens, Enrichr library HDSigDB Human 2021

Study: PMID:32681824
Set type: gene signatures collected for Huntington's disease research
Resource: https://www.hdinhd.org/

Genes (1465):
RNF24, CERS6, ROBO1, HAGH, CERS4, SEMA4B, YWHAG, GSN, ANAPC16, PTPRF, MAPKBP1, UNK, SFI1, VPS53, SPART, VPS8, CCDC57, GTF3C1, NAV1, PRR14L, ZNF397, PNISR, SNRNP70, HIC2, PACS1,
MED12L, ANLN, OGG1, TM9SF3, MMP14, TSEN15, CSMD1, FAM227A, UST, SRRM2, NRCAM, PPP2R5A, TPST1, CRB2, CTTNBP2, KIF13A, UNC5C, CCNY, CDKL1, NME9, RIN2, CLASP1, ORAI2, LAMA3, LMBR1,
USP48, EPHX1, RNF215, PITPNA, USP32, CYTH1, UTP23, CSNK1G1, PKNOX1, MAPKAPK2, STOX2, OTUD7B, MYH9, PI4KB, GRK4, PLCL1, OTUD7A, FBXO2, HUWE1, YPEL2, FOXO3, BRD4, CMIP, SCAF4, PPP2CB,
NCAM1, BAIAP2, FBXL19, MEGF8, TMCC1, NOL4L, AGAP1, HP1BP3, DAB2IP, LPIN1, ZNF706, UBE2G1, LHPP, UVRAG, LENG8, MOK, AHCYL2, RFX2, EDIL3, SDK2, PCNT, SSH2, PANK2, PDE4B, BOC,
ACSL1, FRMD8P1, TCP11L2, SNX25, FAM50A, LRP2, TTYH2, DOK6, RNF220, BCAT2, AMER2, DNASE1, MNT, CHST6, PDPR, DDX46, GGA1, ZFAT, CTNNA1, MAP3K14, ARHGAP23, DLG4, NPRL3, LIG1, SLCO1A2,
FLII, TBC1D12, RARG, BTBD2, SIPA1L1, ADD1, SND1, PIP5K1B, CCHCR1, RNF6, MTCL2, ZBTB35, CAMKMT, IQCE, SYT17, RAB11FIP3, SRPK2, RBM33, TNRC6B, CEP250, DNHD1, CFLAR, CLIP1, CHST3, AGTPBP1,
RILPL2, COL6A2, SLC6A9, ALCAM, LARP1, WDR5, DLG2, RNF10, WASHC1, PRPF40B, ARHGEF10L, VOPP1, SEMA4D, NDE1, CHD4, HOOK2, NXN, KAT6A, HDAC5, H6PD, SERPINH1, ADARB1, CAP2, EPN2, EXOC2,
FRMD8, SATB2, LHFPL6, CNOT6L, ASPH, UBE2H, NCS1, FBH1, PPP6R2, FBXW4, POLN, UBXN2A, MAPK8IP3, CLK1, PFKFB3, RILPL1, AHNAK, MIB1, DPYD, KIF26B, FERMT2, MICAL3, SUFU, TMEM181, FLOT2,
MBOAT7, PUS7, WDFY1, RBBP4, FOXK1, TRIM8, ROPN1L, CPEB1, USP54, COL19A1, ZDHHC3, CDC42BPB, MFSD11, URGCP, MSL2, RHPN2, MACROD1, POLR3H, CCNL2, MBP, ADGRA3, CERK, SMARCC1, CFAP99, NAA16,
TRRAP, ZNF329, TCF3, GATAD2B, HERC2, UBE2R2, ERRFI1, SLC5A11, CASTOR2, SMG9, CDR2, RRP7BP, BRD3, ANKS1A, PCSK6, PAK2, LRRFIP2, STON1-GTF2A1L, HIP1, CATSPERG, ZFHX2, CCDC62, TF, DUSP18, MORN1,
KIAA1671, SAMHD1, TRAK1, MDM4, SHC2, LYRM2, HSPB1, MYH14, ANKH, ABCA1, FOS, LYST, BTBD19, ZNF235, HDAC4, CNTNAP4, MRPS6, IRF2, RSPO4, SERINC5, ZBTB1, SH3GL1, CDS2, SLC35E3, PRKCE,
PFKP, TCF24, RALGPS1, USP36, LRP5, AHDC1, NFATC2IP, PDS5A, ENO2, CHMP6, POLR2F, DPYSL2, FANK1, PDCD6, LSM14A, PRKN, FRMD4B, CAMSAP2, RBM14, DENND1A, CSNK1G2, TSHZ1, TTYH1, ARHGAP1, GLG1,
MAML1, EVC2, TTLL9, PLCG2, LMTK3, ATG7, PHF20, TTLL11, CHST11, SDCCAG8, ASAP1, ARID3B, SMPD4, AUH, RANGAP1, TRIM16L, RERE, HECTD2, STARD9, NMT1, CALCOCO2, MYO1C, TNRC18, PLEKHM1, GIGYF2,
PACS2, ZNRF1, SGSM1, ARMH4, GGA2, HSPA12A, JADE2, GSK3B, FTO, GPI, ANXA11, TGFB1, PEX5L, HS6ST1, SF3B2, DPF3, TANGO6, MOB3A, CAPN2, PRDM16, MOSMO, BRMS1L, CHURC1-FNTB, CREBBP, KANK2,
RRP7A, SFXN5, GOLGA3, SYMPK, DTNB, BRI3, TTC3, CYP20A1, KLKB1, SLC26A3, UBE2D3, ZNF106, TENT4A, YIPF4, PNPLA6, MKNK2, VRK3, CRISPLD1, ANKRD11, CELSR1, FNBP1, MAP4, TRIO, SORBS1, ELMO1,
CBX7, CHCHD6, ABCD4, MTERF1, PCSK7, RRP12, PRKCZ, ITFG2, PTK7, ZNF536, CRK, CECR2, MAN1A1, EGLN1, MINK1, GAB2, PPP2R2D, PHF21B, MXD4, TPCN1, LRRN1, TBC1D22A, SFMBT2, FAM149A, AKAP8L,
PCED1A, MACF1, AGO1, ZRANB1, PGPEP1, GAK, TMEM63A, CCND3, TANC1, SLTM, CPT1A, USP43, RAB31, SLC1A2, RANBP3L, UBR3, P4HA1, RBM14-RBM4, SAP25, DAZAP1, ARID3A, NFIX, KANSL1, BTBD9, SLC44A1,
SLC13A3, JUN, USPL1, FNTB, CLIP2, AK8, RGS12, MARK1, UBE3C, CDC14C, CLASRP, STAU2, PLXNB2, AHNAK2, BAZ2B, FABP6, STIP1, AEBP1, DOCK9, FBXL18, PRKD2, SAMD1, CPSF7, RAMP1, PDXK,
FOSL2, ARHGEF11, NAPA, SLC7A1, MARK3, CSNK1E, ABR, MSRA, SLC12A7, PDE1C, N4BP2L1, GPRC5B, TTC34, HDAC7, CMTM4, SREBF1, GPR135, AXIN1, NCOR1, LCOR, CUEDC1, DST, SRGAP2, LPP, DOK5,
SHC3, ACTN1, R3HDM2, BCAS2, BMPR1A, RUVBL2, PDE1A, ELAVL1, SLC22A23, MAP2K2, KIAA0232, ADGRL1, TUBGCP3, ATXN10, NACC2, ADAM10, ST3GAL2, BAG3, RETREG1, PPP1R15A, ZNF516, MBNL1, PHLPP1, PPM1B, ATXN7L1,
RABEP2, HPSE2, SLC39A14, PDK3, MAN1C1, HNRNPH3, MTCH1, NEXMIF, TRIM56, DIXDC1, EIF3K, MCPH1, FBLN7, ZBTB7A, PLOD1, KAT8, LDLRAD3, PDE8A, PTCH2, SEMA6A, DNAJB6, TMEM164, DIDO1, ZNF787, ZC3H18,
TMEM65, GALNT17, ARHGAP39, NCOR2, FYN, NCOA6, CDH4, PPM1H, TAB1, MYO18A, MYOF, TNFRSF1A, TECPR2, MICALL2, PPARD, RGL3, RNF216, INTS6, PURB, CD44, FAM13B, GLS, ZDHHC11B, SLC39A11, COBL,
KATNAL2, QDPR, CNTN2, SH3PXD2B, PLXDC2, TRAF3, CAMSAP1, ANO4, ATE1, LDLR, ZBTB16, FAM193A, ENSA, INSR, SYNJ2, NEMF, LRRC23, ERBIN, CDC14B, TTC7A, CTBP1, PPM1F, SMAD1, CDKL3, NEK6,
LMTK1, NUFIP2, TTBK2, RAB3IP, AGAP3, SETD3, ZBTB4, PTPRE, ACOT11, BACE2, CDK18, PURA, NEDD4, SLC20A2, CGNL1, PSD2, PABPN1, IQGAP1, TAF4, NSUN6, PHF2, PRKAR2A, RB1, PHYHD1, FAM120B,
HSD17B14, TM9SF4, GATD1, HSPA4, ARMH3, RANBP10, PTPRA, CNTNAP2, ATP2B2, OPCML, SAMD4A, CHDH, PTDSS2, IL16, PRKD1, PTPRG, HSP90AB3P, ZNF521, NSD2, RBM25, PDZRN3, ARHGAP26, BBX, CAMK2D, EPS8L2,
KIF1C, PLCB1, PAXBP1, MYO5C, RHPN2P1, SLC38A10, GALNT2, HSP90AA1, ACSL3, GTF2IRD1, TBCD, CLCN7, AKAP8, MTHFD1L, NTM, ARHGAP17, KIF17, ZDHHC15, GTPBP6, RAB3GAP1, RAB27A, TAOK3, INPP5B, KHDRBS1, XXYLT1,
TMEM143, HSPA1A, WDR45B, PPCDC, AKT2, GAB4, STT3B, ATP6V0A2, D2HGDH, GRAMD1A, TCF7L2, MAVS, LEPR, CCDC59, CXXC5, CATSPERB, MAP7, LUC7L3, ARHGEF26, LSMEM1, MERTK, TNRC6A, WWP1, RIPOR1, CCT4,
APP, DNMT3A, ITPK1, MRPL3, DHFR, NR1H3, NOTCH1, CDK5RAP2, RBM28, SCAPER, LARGE1, TBX6, KNDC1, GABBR1, LMNA, IFT43, NFIC, MAP3K3, SLC7A11, ARNT2, SLC27A6, RPL37AP8, CPXM2, CYFIP1, PLA2G4C,
MVB12B, PPFIA1, PTK2, BCL2L13, MT-ATP8, WNK1, BRF1, RAI1, MROH1, KMT2A, PREX1, ZMIZ1, BCL2L2, ZNF652, DOT1L, ZNF148, DCUN1D4, QRICH2, PDPK2P, MAPT, RPL37A, ITGA3, SPACA6, ADGRB3, TRIM65,
IGSF9B, CHSY1, TRAF2, NPHP4, DSEL, ELF2, PALM, APPBP2, SMG5, PDPK1, LRRC4B, TKT, SLCO3A1, SLC30A10, AKT3, KANSL1L, ANXA2P2, EML2, MPRIP, LSS, CSNK1D, SUGP2, FKRP, ADAM9, ENOX1,
AGPAT3, LRP1, SYNE2, WASH3P, DNAAF1, SMAD6, SSH1, UBE4B, ATRNL1, ATG4C, SULF2, DMPK, IQCN, CPNE2, ZHX2, PDGFA, MAP3K10, SHANK3, TSC22D1, FAM168A, KLC1, DYNC1H1, MAP1B, ADCY9, MT-CO3,
AUTS2, C8orf44-SGK3, ZSWIM4, MLLT6, TRAPPC10, USP6NL, KLC4, TRAPPC9, ITGB5, TBC1D16, RNF4, GRID1, MOB3B, PLEKHG3, TPTEP2-CSNK1E, XYLT1, AGFG2, MT-ND3, NEDD4L, BAZ2A, MYO15B, NUCB1, NRXN3, ARHGEF17, UBTF,
TIAM2, FAM53C, VPS13D, DYRK1A, ITPR2, LINGO1, KANK1, ABCA7, ZNF771, CTIF, CDH23, PMM2, CRIM1, ZBTB46, LRCH3, TCF7L1, PPP6R3, GNB1, CASZ1, KDM6B, TMEM38A, DENND5A, PGS1, WHRN, ZC3H7B,
ODF2, PTGES3, CUL4A, PPL, ATM, POU3F3, PHF21A, IL1RAPL1, FOXK2, FMNL2, RASSF8, MDGA2, ASCC1, MAN2A1, ATP8B2, SYNGAP1, EPS15L1, MSI1, RANBP3, MGRN1, PTPA, TMEM144, GNAO1, NPEPPS, FAM193B,
ZNF318, PIP4K2A, LIMD1, RAI14, POM121C, LRIG1, PNPLA7, AVEN, RCC1L, JDP2, BCAR1, GFPT2, DNAJC6, BAZ1B, MGAT1, PPTC7, ARHGEF1, EXOC6B, SYNM, TMEM184B, KCNMA1, ULK1, CFAP74, ING5, WAC,
UGCG, PLOD3, COL27A1, MAP2K7, CASK, BCL7A, TCEA3, FBRSL1, REXO1, RNF169, MMP16, UGT8, PNCK, ANKK1, CEP170, ST18, ZNF444, TCOF1, IL4R, GADD45B, ASXL1, OSBP2, CCDC85C, WDR86, PLXNB1,
IKBKB, ARHGEF3, CAMTA1, TCF25, ALDH1L1, GLYR1, NUCKS1, EBF4, GIPR, APTX, DHFR2, TAF15, GFAP, EFR3B, TRIM44, ADGRL3, INO80D, HIPK2, BCR, SAMTOR, SCHIP1, POM121B, AFF3, SQSTM1, SPEN,
ARHGAP35, ZNF398, WASH6P, OSBPL1A, PRUNE2, CBX5, DCAKD, PCDH9, ATF1, RABL6, PDS5B, SORT1, CARMIL1, TPM1, UBE2J2, CAPZB, CLIC4, RASGEF1B, ELOVL5, KIAA1549L, DPP7, DSCAML1, CPEB3, AEBP2, RAPGEF1,
ZNF207, EIF2AK3, SNX9, GRB10, CTTN, ASH1L, EGFR, PRRC2C, CLIC5, ARID1A, ODAD3, MRAS, KHSRP, ITIH5, KMT5C, AP2A2, ADGRL2, DOCK1, ARIH2, LIPA, FBXL17, DGKD, EEF1D, TRIOBP, STK11,
STARD13, IRS2, IFT54, HNRNPU, STX3, RALY, ASPSCR1, PXK, SESN1, GNG7, CYP39A1, USP13, GAS7, ZNRF3, SMG1, AP3D1, N4BP2L2, NUMA1, PPA2, TRAM2, PRDM15, MAST3, RBM6, ABCC1, CRYL1,
BLCAP, NPLOC4, MT-CO2, CUX1, SLC24A2, SNTB2, MED16, DDRGK1, BANP, SMAD9, TPRN, WDR44, TANGO2, ZEB2, KMT2C, SLC12A2, TRAP1, HSPA1B, TIMP2, ZDHHC14, PFKFB4, RREB1, ARHGEF40, GSE1, CRTC1,
PRMT2, CASC3, PGAP1, RASA3, PKP4, DUSP22, CACNA2D1, TCF12, MYO9B, ZSWIM5, SERPINB6, APOLD1, WWOX, PTPRS, PGK1, ODAD4, DSCAM, GGA3, TFDP2, SKI, FKBP15, ZFP90, TIAM1, XPO6, FBXO42,
KDM4B, MT-ND2, ASAP3, CDK19, HAVCR2, CTNNA3, MAU2, FCHO2, SRGAP3, ZCCHC2, FGFR1, ARFGEF2, TERF2IP, ZNF512B, GRIPAP1, CHD6, PRRC2B, IQCJ-SCHIP1, ESR1, POM121, RIBC2, RXRA, UBE2E2, VAV2, CADM2,
AP1B1, LRCH4, MPHOSPH8, TAF3, RHBDD2, NUCLEOLIN, ASPNAT, PITPNM2, CUBN, TESK2, PTP4A2, MAD1L1, CRADD, SMARCA2, DHRS3, CASTOR3P, CEP112, TGOLN2, SPOCK3, EEF2K, ITSN1, FAM131A, CHFR, DLEC1, SH3BGR,
PKNOX2, WASH4P, NCOA7, FRYL, USP42, TPM2, DCAF5, MT-CO1, USP6, ARHGEF4, TMEM245, ZCCHC14, CCDC40, MRPL23, ARL6IP4, VTI1A, PCSK4, GATAD2A, ZNF880, TAOK2, ARHGEF7, SRCIN1, ANK3, ATP1B3, ARFGEF3,
UBASH3B, AFF1, HSP90AB1, MOBP, DNAH1, RFTN2, SACS, DIP2A, EIF4G1, STARD3, ZBED5, AAK1, PLCB4, CPEB4, COMT, UPF3A, TSHZ2, URB1, PFKL, TCAIM, PPIL2, MEGF10, ROR2, LOXL1, LYRM4,
COQ8B, ANKRD24, GRIK5, CHST5, RCC1, TPCN2, ZXDC, PLEC, NFIB, CNOT3, IQSEC1, APBB2, SPIRE1, DENND5B, RPS6KA2, SPATS2, UBTD1, NWD1, IWS1, HPCAL1, BRD2, ALKBH5, IFT140, DEAF1, ACIN1,
PLOD2, TECR, PSKH1, SMARCC2, KCNIP3, SMARCA4, UBC, SHANK2, PLEKHA7, ARMC9, RAD9A, DNAH10, ALPK3, RAB12, GPR137C, CLMN, PFKFB2, PXDC1, ANO10, ITCH, MT-ND1, LHFPL2, RCL1, SPAG16, WIPF2,
ACLY, SH3BGRL2, P4HA2, EP400, RBM10, ZFYVE9, ASAP2, CDK13, RHOQ, NR6A1, YY1, NFATC3, GYS1, RFX4, RADIL, XPC, ARHGEF12, TENM3, SREBF2, LONRF2, ERCC6L2, PSPH, ELF1, PPARA, FRMD5,
KLHL22, SPPL2B, TOM1L2, HSP90AA4P, NARF, MAEA, INPP5A, ABHD3, UBE2K, NINL, WASH2P, ZNF346, BCL6, PACSIN2, DFFA, DIP2C, ERI3, ACAP3, SPTBN1, ZBTB7C, ATG4B, DNAJB2, SLC38A2, L3MBTL4, MSI2,
CCDC180, SPHK2, NT5M, SART1, SPECC1, NUMBL, SAMD12, AGO2, BCL9L, KLHL29, CCDC85A, FAM20C, RPTOR, SOX12, MYO5B, CHIC1, ABHD12, KIF1A, CLIP4, PROCA1, DOCK7, PIP5K1C, DENND6B, TCEANC2, IRF3,
SORCS2, COL6A1, DNAJC5, SPTLC1, AGO3, PRDM2, DHRSX, NELFA, CUL1, ZNF592, BRSK1, SGK3, NAV2, IGF2R, CC2D1A, BICRAL, ZER1, DYM, PTPRJ, TBC1D8, CAMK2G, ARGLU1, ZNF236, FOXN3, TTC7B,
KLHL25, RAB40C, LARP1B, STAT3, CFAP46, HEMK1, GAB1, MED13, RUFY1, AKAP13, PC, ARHGAP21, PLA2G6, EMSY, GPT2, MT-ND4L, CNTN1, CELF2, ARAP2, PGM2L1, CNOT12, SLC25A29, PLXNA4, IER5L, DOCK10,
STK40, HSPA4L, DIP2B, CHST15, STK32C, EHMT1, PIAS4, LARP4, ZIC1, LRSAM1, NAA35, ANXA2, GIGYF1, MRC2, TNXA, TRIM16, LGR4, GRK3, HNRNPF, ZDHHC1, PPP2R5E, PLCXD3, GLIS3, POR, MT-ND5,
BCL2, RGMA, NOP56, CHD2, TNXB, DNM2, DOCK11, HACD2, SLC27A1, KALRN, DDX56, SLAIN1, GRIP1, POU2AF1, DDR2, ZNF423, GALNS, SPP1, PRR12, RIPOR3, GNAS, PI4KA, KDM2A, ZNF608, ARVCF,
STX8, YAP1, ST8SIA1, SWAP70, MLLT10, BNIP3L, SLC25A18, STAG1, NEBL, NDUFV3, IGF2BP2, NDUFA10, HDLBP, STYXL1, MT-ATP6, GNAI1, MORC2, STON1, PDE4DIP, TLK2, MARK4, PLEKHH1, KDM2B, CTBP2, HSPB8,
NDST1, SLC26A11, PKD1, ACACB, MAML2, ERGIC1, CNNM2, HSCB, BCL2L1, SAFB2, CDC14A, SMURF1, MTHFS, ADAMTS17, KDM4C, BDP1, DNAJB1, BSDC1, ABCA8, SMIM12, LUC7L, ZFAND3, SLC12A9, ATN1, NPAS2,
ASTN2, ABCA2, TFAP2E, OGDH, RRBP1, MT-ND4, MAP4K4, CWC25, BICDL1, EHBP1, P2RX7, RPS6KA3, KIF1B, ZNF638, MAP4K5, MED25, QKI, SIPA1L3, SPSB1, MTUS1, NAGLU, FARP1, NCOA1, PRKRIP1, TSLIG1,
ZDHHC11, PDZD4, LLGL2, ENTPD4, ADAM17, NFASC, PTOV1, MARK2, LAMA1, NFATC1, SEM1, INPP4A, CTCF, ACTN4, CLEC16A
